Methylprednisolone succinate_NCI-H596
Homo sapiens, Harmonizome dataset Tahoe Therapeutics Tahoe 100M Perturbation Atlas

Methylprednisolone succinate perturbation in NCI-H596 cell line (Tahoe Therapeutics)

Set type: drug perturbation
Association: gene-drug perturbation associations by differential expression of gene following drug perturbation
Measurement: gene expression by RNA-seq

Increased expression (49):
- PDE10A (phosphodiesterase 10A)
- FNDC3B (fibronectin type III domain containing 3B)
- ASPH (aspartate beta-hydroxylase)
- NAMPT (nicotinamide phosphoribosyltransferase)
- MYH9 (myosin heavy chain 9)
- SPTBN1 (spectrin beta, non-erythrocytic 1)
- IGF2BP2 (insulin like growth factor 2 mRNA binding protein 2)
- NALF1 (NALCN channel auxiliary factor 1)
- PDE4D (phosphodiesterase 4D)
- FLNB (filamin B)
- HSP90B1 (heat shock protein 90 beta family member 1)
- EFNA5 (ephrin A5)
- GOLGA4 (golgin A4)
- GPC6 (glypican 6)
- TRIO (trio Rho guanine nucleotide exchange factor)
- NAP1L1 (nucleosome assembly protein 1 like 1)
- EXT1 (exostosin glycosyltransferase 1)
- SMAD3 (SMAD family member 3)
- ATP2B1 (ATPase plasma membrane Ca2+ transporting 1)
- HERC4 (HECT and RLD domain containing E3 ubiquitin protein ligase 4)
- PKM (pyruvate kinase M1/2)
- GBE1 (1,4-alpha-glucan branching enzyme 1)
- B2M (beta-2-microglobulin)
- PITPNC1 (phosphatidylinositol transfer protein cytoplasmic 1)
- SETD5 (SET domain containing 5)
- SPAG9 (sperm associated antigen 9)
- RPS6 (ribosomal protein S6)
- MKLN1 (muskelin 1)
- LDHA (lactate dehydrogenase A)
- FTL (ferritin light chain)
- EZR (ezrin)
- MYO1E (myosin IE)
- DSCAM (DS cell adhesion molecule)
- MON2 (MON2 regulator of endosome-to-Golgi trafficking)
- AKAP12 (A-kinase anchoring protein 12)
- ANXA2 (annexin A2)
- RPS12 (ribosomal protein S12)
- LMO7 (LIM domain 7)
- HSP90AB1 (heat shock protein 90 alpha family class B member 1)
- PRRC2C (proline rich coiled-coil 2C)
- PDLIM5 (PDZ and LIM domain 5)
- MAML3 (mastermind like transcriptional coactivator 3)
- EGFR (epidermal growth factor receptor)
- TTC3 (tetratricopeptide repeat domain 3)
- PALM2AKAP2 (PALM2 and AKAP2 fusion)
- RPL37A (ribosomal protein L37a)
- NPAS2 (neuronal PAS domain protein 2)
- OGA (O-GlcNAcase)
- KMT2E (lysine methyltransferase 2E (inactive))

Decreased expression (56):
- NKD1 (NKD inhibitor of Wnt signaling pathway 1)
- SNX9 (sorting nexin 9)
- MAML2 (mastermind like transcriptional coactivator 2)
- RPS16 (ribosomal protein S16)
- MACF1 (microtubule actin crosslinking factor 1)
- RBM25 (RNA binding motif protein 25)
- ROBO2 (roundabout guidance receptor 2)
- CARD16 (caspase recruitment domain family member 16)
- RPL26 (ribosomal protein L26)
- VIM (vimentin)
- LAMB3 (laminin subunit beta 3)
- NAV2 (neuron navigator 2)
- RPS8 (ribosomal protein S8)
- PPFIBP1 (PPFIB scaffold protein 1)
- RPLP2 (ribosomal protein lateral stalk subunit P2)
- CALM2 (calmodulin 2)
- TCF7L2 (transcription factor 7 like 2)
- RPLP1 (ribosomal protein lateral stalk subunit P1)
- GAPDH (glyceraldehyde-3-phosphate dehydrogenase)
- CDC42BPA (CDC42 binding protein kinase alpha)
- KHDRBS1 (KH RNA binding domain containing, signal transduction associated 1)
- AGAP1 (ArfGAP with GTPase domain, ankyrin repeat and PH domain 1)
- ARHGEF12 (Rho guanine nucleotide exchange factor 12)
- IMMP2L (inner mitochondrial membrane peptidase subunit 2)
- ZBTB20 (zinc finger and BTB domain containing 20)
- FN1 (fibronectin 1)
- SMURF1 (SMAD specific E3 ubiquitin protein ligase 1)
- ITGB1 (integrin subunit beta 1)
- SRRM2 (serine/arginine repetitive matrix 2)
- PGK1 (phosphoglycerate kinase 1)
- STAG2 (STAG2 cohesin complex component)
- HDLBP (high density lipoprotein binding protein)
- ITGA6 (integrin subunit alpha 6)
- HSP90AA1 (heat shock protein 90 alpha family class A member 1)
- JMJD1C (jumonji domain containing 1C)
- BIRC6 (baculoviral IAP repeat containing 6)
- SEMA3A (semaphorin 3A)
- MYOF (myoferlin)
- ERO1A (endoplasmic reticulum oxidoreductase 1 alpha)
- RPL35A (ribosomal protein L35a)
- SBF2 (SET binding factor 2)
- TPT1 (tumor protein, translationally-controlled 1)
- IGFBP5 (insulin like growth factor binding protein 5)
- ZFR (zinc finger RNA binding protein)
- WASF2 (WASP family member 2)
- PTMA (prothymosin alpha)
- TMSB10 (thymosin beta 10)
- ZNF292 (zinc finger protein 292)
- NDRG1 (N-myc downstream regulated 1)
- ENO1 (enolase 1)
- PARD3 (par-3 family cell polarity regulator)
- GMDS (GDP-mannose 4,6-dehydratase)
- PABPC1 (poly(A) binding protein cytoplasmic 1)
- UBE2D3 (ubiquitin conjugating enzyme E2 D3)
- RPS3 (ribosomal protein S3)
- FTH1 (ferritin heavy chain 1)
